# MGS542 Human mixed muscles necrotizing myopathy v normal GSE39454

Organism: Homo sapiens
Source: Enrichr library SysMyo Muscle Gene Sets
Set type: genes differentially expressed in disease samples or models against controls
Resource: http://sys-myo.rhcloud.com/

Down-regulated or lower (182):
ABCC10, ABCF1, ACTR6, AIFM1, AIRIM, ANKRD12, ANKRD35, ARFGAP2, ARL5A, ARRDC2, ASNSD1, BEND7, BICD2, BICRAL, BMS1, BRAP, CCDC107, CCM2L, CEBPZ, CEP63, CHAMP1, CIRSR, COA7, CPAMD8, CSPP1,
CUEDC1, CWC22, CWC27, D2HGDH, DCAF1, DDX23, DDX55, DHX29, DIP2C, DIS3, DKC1, DNAJC1, DNTTIP2, DOHH, EBAG9, ECI1, ECPAS, EEF1D, EFNB2, EIF3A, EIF3B, EPS15, ESF1, FAM53C, FBRS,
FKBP5, FNBP1L, FOXO4, FZD5, GCLM, GNAI1, GNL2, GPIHBP1, GPR146, GTPBP4, HARS2, HECA, HES1, HIVEP2, HNRNPF, HNRNPH3, IGF1R, IGF2R, IMMP1L, ING2, IQCE, JPX, JSRP1, KAT14, KAT6A,
KATNA1, KBTBD7, KDM2A, KDSR, KEAP1, KLF10, KLHL23, KLHL26, KLHL8, LRRC2, MACIR, MID1IP1, MNT, MOB2, MOCS1, MORC2, MPHOSPH10, MRM2, MRPS9, MYH7, NADK2, NEMF, NEXN, NIP7, NRDC,
NSUN2, NUDT12, OARD1, OPTN, OSBPL9, PAK1IP1, PDIK1L, PHLPP1, PIM3, PLIN4, PMEPA1, POLR3E, PRPF38B, PTER, PTP4A3, RBM41, RDH14, REXO4, RP11-108M9.4, RP11-164P12.5, RP9P, RRS1, RSAD1, RUNDC1, SAP30L,
SENP6, SH3BP5-AS1, SH3RF1, SIX2, SLBP, SLC25A26, SLC25A38, SLC48A1, SLC9A8, SLTM, SNW1, SNX27, SP2, SPSB1, ST6GALNAC3, STAT5A, STRN4, SURF6, SYVN1, TAF1, TAF3, TAF4, TAF5L, TCF15, TEAD3,
TFEB, TIMM29, TMEM151A, TMF1, TOPORS, TPST2, TRMT6, TTF1, TYW2, UBAP2, UBN2, ULK1, UPF2, UPF3B, USP24, USP7, UTP25, UTP3, VCPKMT, VPS4B, WDR53, ZBTB2, ZC3H7A, ZFP1, ZFP62,
ZNF112, ZNF143, ZNF227, ZNF592, ZNF768, ZNF830, ZSCAN29

Study: GSE39454
